Organism: Homo sapiens
Source: Enrichr library LINCS L1000 Chem Pert
Set type: genes differentially expressed after treatment with a drug or compound
Resource: https://clue.io/

Up-regulated or higher (171):
AAGAB, ABI2, ACOX1, ADCY9, ADSL, AKAP17A, ALMS1, AP2B1, APAF1, APOA1, ARHGAP19, ARHGAP22, ASB6, ASCC1, ASRGL1, ATP6V0A2, ATP6V0C, BBIP1, BCLAF1, BMP2, BMP8A, CAMK2B, CAPN9, CASQ2, CBLL1,
CCDC7, CCND2, CCT8, CD163, CDKL3, CHCHD7, CHRNA2, CIB2, CLCNKB, CLTB, CMAS, COCH, CPNE6, CROCCP3, CTAGE11P, CYP2E1, DICER1, DNASE1L2, DNASE2, DOCK2, DOCK6, DPT, DTX2, DUSP7, EID1,
ENPP1, EPB41L1, ERAL1, ERBB2, ETHE1, F3, FEN1, FERMT2, GABRP, GART, GJB3, GNAO1, HAX1, HBB, HMGN5, HNF4A, HNRNPA3, HSPA13, HUS1, IER3IP1, IFNA10, IFNA14, IGF2R, IGFALS, IGSF3,
IL22RA1, INF2, ING1, INPP5B, IQCH, ITGA2, ITGA8, JUN, KARS1, KAZN, KBTBD11, KCNA3, KCND3, KCNQ1, KCNQ2, KCTD14, KHDRBS1, KHDRBS2, KIF22, KLHDC8A, KLK13, LETM1, LGR4, LOC100170939, LYST,
MAPRE3, MARF1, MARS1, MDH1, METTL4, MPP3, MSX1, MTMR1, NABP2, NEU2, NKAPD1, NOP14-AS1, NOS2, NOTCH2, NPY6RP, NR0B1, NR0B2, NR3C1, NR3C2, OCM2, OCRL, OGT, P2RX5, PAH, PGGT1B,
PGM5, PHC1, PIN1P1, PPFIBP2, PPIA, PPID, PPP1R7, PRAMEF11, PRKCI, PRL, PROM1, PRPF18, PRR16, PSG3, PTMA, PTPRC, QPCTL, RABEPK, RASA1, RETSAT, RPAP1, RRN3, SNRPD3, SRCAP, TAF1A,
TBC1D1, TBXA2R, TCF12, TEDC2, TEF, TG, TGFB2, TGM3, TMEM156, TXNRD1, UCP3, WFDC8, WWC2, XK, YWHAH-AS1, ZBTB24, ZFAND5, ZKSCAN4, ZNF493, ZNF512B, ZNF821

Down-regulated or lower (274):
HDGFL3, PLP1, CYP3A5, NALF2, C12orf43, CCDC40, DDX19A, CCDC33, ADCK2, ARID3B, SRPK3, AUH, ARL4D, CBR3, GTF2E2, CNTLN, A1CF, ANKRD36BP2, GK, ABCD2, GUCA2B, CD6, CYP20A1, ABCA6, STAT3,
HIF1AN, BCAT2, NNT, FTCD, PLXNA1, INPP1, C3, ELAC1, DCN, ALX3, KIF14, ATP6AP2, DCP1A, FBXW2, HFE, HROB, CACNB1, HAND2, CD86, FKBP4, ADH7, RPL18, ABCC3, ICAM3, DNAJA3,
ACADL, GNA12, KLHL21, CYP27B1, BSPRY, CYRIA, CFLAR, BBS9, MELK, ARID5B, GJB1, FOXJ2, ABCA5, ANGPTL2, FUT7, DR1, ARHGAP25, EGFR, COQ8A, DEPDC5, CACNA1I, CUL4B, CASP3, HEG1, TMCO1,
HIKESHI, FOXA2, HDAC6, AKAP13, PSMD9, CDH1, CTRL, AIDA, HIP1R, PPAT, HBS1L, CRIM1, SGCB, RNASEH2A, RHOV, SRC, SSTR3, RPN1, SPAG7, FKBPL, CALU, CREBBP, CCL5, PSME2, SMNDC1,
DDX4, CSTF2T, CD55, ARHGAP32, FOXC2, PHGDH, EPO, BNIP3L, PLSCR2, C6orf120, OXA1L, ALOX12, KHDC4, CTF1, METRN, CD163, JMJD6, FBXL12, ATP6V1D, GNAS, GFER, BMP15, DNALI1, DNAL4, CLEC16A,
PLXDC1, DSG2, FTSJ1, CCNT2, COL9A2, DAXX, CENPC, ATP5F1D, ADAM10, HLA-C, BMS1, AOC4P, CHI3L1, RAB3GAP1, DNAI2, CASP10, ATP8B4, KAT6A, SFN, DEGS1, CCND3, CLDN9, ESS2, GNPDA1, ABLIM1,
AUP1, FCAR, NRG1, PFKL, SLC3A2, SIKE1, ABCF1, MROH7, CDC25B, NMT1, IGHM, HAMP, ARIH2, GBX2, CYP4A11, ASB1, JADE2, SKIC2, CARMIL1, FDFT1, CDKN1C, FABP5, DOC2B, TRMT5, PLSCR4,
AQP8, EDNRB, C5, EED, ANXA5, RFPL2, BMP2K, B3GALNT1, AKT3, YJU2, ABCA1, EGFL6, LPGAT1, SMIM8, ATP2C1, HR, DDB2, CLPTM1, DAP, ADCY10, CLEC7A, PLSCR3, MNAT1, AQP4, FERMT2,
PXDC1, CCN2, DPF2, USP14, MAP2K5, ERC2, GULP1, ICAM1, JPT2, ACTB, CSF3, SORBS3, CALM1, CYLD, COPZ2, STAT5B, AGRP, CSPP1, PSMD2, DHX34, ADAM11, ADH5, COL6A1, ELF5, TASOR2,
MPC2, IGSF9B, ARHGAP44, TIMP2, PLS3, CA4, DMXL2, FNBP1, GNAI3, ZNF586, SRGN, PLEKHH3, CHD7, SLC19A4P, PTK2B, FOLR1, APOE, AP3S2, EML3, SLC25A14, HSPH1, SLC29A1, ACAA1, ADAMTS7, GALNT2,
BTC, SOD2, GNG11, CANX, EDA, SLC22A1, FGFR1, DOK5, WASHC5, MUC1, SH3BP5, APEH, GPM6A, ATG9A, DMAC2L, GNAT1, FBXO42, BTG3, ADAM22, ARG2, FUBP1, HK1, HTATSF1, TMEM97

Gene set: CPC013 HEPG2 6H-BRD-K87909389-10.0
